CPC006 HT115 6H-hli 373-10.0
Homo sapiens, Enrichr library LINCS L1000 Chem Pert

Set type: genes differentially expressed after treatment with a drug or compound
Resource: https://clue.io/

Up-regulated or higher (49):
- ATP6V0A1 (ATPase H+ transporting V0 subunit a1)
- RELB (RELB proto-oncogene, NF-kB subunit)
- TSSK2 (testis specific serine kinase 2)
- PPFIBP2 (PPFIB scaffold protein 2)
- ITIH4 (inter-alpha-trypsin inhibitor heavy chain 4)
- IFI44L (interferon induced protein 44 like)
- PPIA (peptidylprolyl isomerase A)
- IL22RA1 (interleukin 22 receptor subunit alpha 1)
- LAMC3 (laminin subunit gamma 3)
- ALDH1A3 (aldehyde dehydrogenase 1 family member A3)
- ID4 (inhibitor of DNA binding 4)
- TBX10 (T-box transcription factor 10)
- RGS9 (regulator of G protein signaling 9)
- DUSP6 (dual specificity phosphatase 6)
- F3 (coagulation factor III, tissue factor)
- ANGEL2 (angel homolog 2)
- IGF2R (insulin like growth factor 2 receptor)
- COCH (cochlin)
- AAMDC (adipogenesis associated Mth938 domain containing)
- CDKL3 (cyclin dependent kinase like 3)
- DMWD (DM1 locus, WD repeat containing)
- PRPF18 (pre-mRNA processing factor 18)
- ARHGDIA (Rho GDP dissociation inhibitor alpha)
- NRXN2 (neurexin 2)
- P2RY2 (purinergic receptor P2Y2)
- CXCR5 (C-X-C motif chemokine receptor 5)
- NTRK2 (neurotrophic receptor tyrosine kinase 2)
- CEP57 (centrosomal protein 57)
- ALPK1 (alpha kinase 1)
- LEPR (leptin receptor)
- FGFR4 (fibroblast growth factor receptor 4)
- BCLAF1 (BCL2 associated transcription factor 1)
- ID3 (inhibitor of DNA binding 3)
- P2RY13 (purinergic receptor P2Y13)
- MOG (myelin oligodendrocyte glycoprotein)
- ITGB5 (integrin subunit beta 5)
- CYP1A2 (cytochrome P450 family 1 subfamily A member 2)
- C1orf56 (chromosome 1 open reading frame 56)
- OGT (O-linked N-acetylglucosamine (GlcNAc) transferase)
- JUN (Jun proto-oncogene, AP-1 transcription factor subunit)
- ECEL1 (endothelin converting enzyme like 1)
- MEAK7 (MTOR associated protein MEAK7)
- POLB (DNA polymerase beta)
- JAG2 (jagged canonical Notch ligand 2)
- IER3IP1 (immediate early response 3 interacting protein 1)
- CDK10 (cyclin dependent kinase 10)
- PGAM1 (phosphoglycerate mutase 1)
- XIST (X inactive specific transcript)
- HNRNPA3 (heterogeneous nuclear ribonucleoprotein A3)

Down-regulated or lower (123):
ABCA5, ABCD2, ACADL, ADAMTS7, ALX3, AMACR, AMDHD2, ANGPTL2, ANKRD36BP2, AP3S2, AQP1, ARHGAP25, ARHGAP35, ARID3B, ARID5B, ARL4D, ARRB2, ASMTL-AS1, ATF4, ATG3, ATP2B1, ATP2B2, ATP2C1, ATXN7L1, AURKA,
BBIP1, BCAN, BCLAF1, BCR, BHLHE40, BNIP3L, BSPRY, BTG3, CA4, CACNB1, CALU, CARMIL1, CASP3, CCN2, CCR9, CD163, CDC40, CEP83, CERS4, CHD3, CHD7, CHI3L1, CHTOP, CLDN7, CLINT1,
COL8A1, COL9A2, COPB2, COPZ2, CTF1, CTSD, CYLD, CYP20A1, CYP27B1, CYP4A11, DFFB, DHRS2, DKC1, DKK3, DNAJA3, DUS2, EED, EMC7, EML3, FAAP100, FAM149B1, FBXO38, FKSG49, FMO2, FN1,
FOXG1, FTCD, FZD8, GLUD2, GNPDA1, GPC4, GYS1, HAND2, HCG4, HDAC6, HDGFL3, HEBP1, HEMK1, HFE, HLF, HLTF, HSPH1, ICAM3, IGHM, JADE2, JMJD6, JPT2, KIF14, KLHL21, LSM14A,
MELK, MNAT1, NALF2, NAXD, NNT, NOTCH1, NPBWR2, OXA1L, PHGDH, PHKB, PLSCR3, PSMD2, PTK2B, RAD51C, RARB, RFC2, SGCB, SH3BP5, SLC25A14, SMNDC1, STAT3, STUB1, ZNF586
